Organism: Homo sapiens
Source: Enrichr library RNAseq Automatic GEO Signatures Human
Set type: genes differentially expressed between conditions of a GEO RNA-seq study

Up-regulated or higher (250):
CAV1, SLC4A4, PRAG1, TRIM22, LPCAT2, TPST2, N4BP1, TSHZ3, POU3F3, TENM2, OAS1, MFSD2A, UNC5B, IFI44L, PCDH19, SRGAP2C, HS6ST3, SCN2B, SLC25A48, TCF12, NEDD9, BTG2, MMP2, ABHD17C, GFRA1,
CACNG4, HLA-B, B4GALNT4, GPM6B, GPT2, CGN, FILIP1L, SHROOM3, DUSP6, MYO5C, HLA-C, OAS2, SPRY1, SALL1, ENTREP2, RHOD, MYO5B, CREB5, FBXO41, DNAH10OS, KCND3, HERC6, ZNF423, POGZ, ARRDC4,
CCNI, TNC, PPARGC1A, NOG, FAM43A, KHDRBS3, CCL2, EGR1, PDPN, ARL4C, BRINP1, MEIS2, FAM133A, SPRY2, C1QTNF1, OGDHL, KCTD4, PHLDA1, TGFA, NBPF8, ORC6, GLI2, BTF3L4P2, PDZD2, C6orf15,
TNFRSF21, NES, TMEM132A, SIRPA, CAMK2N1, SH3BP4, PLPPR4, PDGFRA, NRN1, NECTIN1, PHGDH, ZNF853, OLIG1, OAS3, RP11-119J18.1, RPRD2, OLFML2A, DTX4, NOTCH2, LRATD2, NTN1, ARMCX2, TUFT1, MYCL, FOXN3,
FABP7, PRDM1, RGS8, TUB, MAF, TLE3, UTP3, PTPRU, BRD7, IGFBP5, GNAO1, PPP1R14C, TPBG, CHST15, NEO1, FOS, SPP1, ADGRL3, PDP1, MYC, ROR2, SORL1, SEMA6B, PCSK1N, AKAP12,
COL17A1, CXCL8, ZNF697, AC005943.2, STS, SNX27, ANKRD1, CCDC120, IGFBP4, MEGF10, FILIP1, HAPLN3, ZNF687, GALNT17, CXCL14, C2CD4C, SLC35F1, RGS16, RBM20, CCND1, IFIT1, LRP4, SCG2, CLDN1, PDGFB,
ANK1, PNMA2, COBL, RP11-572P18.1, WNK2, NBPF20, WARS2, RGPD6, RBL2, MX1, PAX7, LOXL1, DAPK2, KDR, VANGL2, SLC6A6, SPSB4, LRIG1, PTPRD, SPRY4, CORO2B, EEF1A2, NET1, DAPK1, PDGFD,
CTC-429P9.4, GRSF1, EPHB2, FIBCD1, TXNIP, SAMHD1, AXL, PTPRE, COL27A1, ASTN1, EDN1, IQGAP2, AFF2, SCN4B, SULF2, EDA2R, LPL, FMO8P, TOX3, DUSP4, ARNT2, KCTD15, PRDM16, FLG, PLCH1,
CGNL1, NBPF15, MTND1P36, EPB41L3, TP53I11, NELL2, CHST1, LRFN1, LOXL4, DENND2A, ADAMTS3, SOX3, SLC12A7, GRIK3, RTL3, OLIG2, B4GALNT3, PUDP, LY6E, MEIS3P1, EMC3-AS1, LRRN1, VAT1L, NOTCH1, LIPG,
MACROH2A2, DPYSL3, RNF43, ADORA1, PMP22, CEMIP, MRAS, TENM1, CAV2, RNF180, SLC1A3, MEST, SALL4, ATP10A, ANKRD17, AEN, KIT, HRH2, SPOCK1, FAM78B, COX18, THBS1, OOSP2, C1QTNF6, LDLRAD4

Down-regulated or lower (250):
A4GALT ABCC2 ABLIM1 AC010970.2 ACBD4 ACO1 ACSS3 ADGRE1 ADH5 AHSA2P AKR1C1 AKR1C3 ALDH3B1 AMACR ANXA11 ANXA6 AOPEP ARHGEF39 ARHGEF4 ATOSB ATP6V1G1 B4GALT1 BAIAP2 BDH2 BECN1
BEX3 BIN1 BLVRB BTBD19 BTN3A1 CALHM5 CAPS CASP6 CAT CBR1 CCDC24 CCDC74A CCDC80 CDC42EP4 CDH10 CDH11 CDH12 CDH6 CELSR3 CFI CHMP5 CHN1 CHRDL1 CIRBP CITED2
CLIP3 CLMP CLTA COL1A2 COL21A1 COL6A2 COL6A3 CPED1 CPS1 CPVL CTNNA2 CTSB CTSL CYB561 CYB5B CYBRD1 DCBLD1 DDAH2 DDIT4 DDT DDX5 DHRS3 DMAC1 DNAAF19 DUSP10
DYRK3 ECI2 EFEMP1 ENPP1 EPDR1 FADS1 FADS2 FAM13C FAM187A FASN FBN1 FDXR FLRT2 FMN2 FN1 FOXF2 FOXO3 FSTL1 FUCA2 FZD2 GABRE GABRQ GAD1 GAMT GCNT1
GFAP GRHPR GRK3 GSTO1 H3-3A H3-3B HERC3 HES1 HEXIM1 HFE HHIPL2 HMCN1 HMOX1 HOXB7 HOXC13 HRCT1 ID1 ID2 ID3 IDI1 IER5L IFIT2 IGFBP6 IL31RA INSIG1
IST1 ITGA5 KCNMA1 KIRREL3 KRT13 KRT15 KRT81 LAMA4 LAMB3 LEPROT LGALS1 LGALS3 LIMD2 LIPA LMO4 LPIN1 LRP1 LTBP2 LURAP1L MAOA MAP2K6 MATN2 MCOLN2 MEGF6 METRN
METTL23 MGST1 MID1IP1 MMP14 MPC2 MR1 MXD4 MYLIP NAT14 NBR1 NDUFB6 NIBAN1 NLGN4X NMNAT2 NOP53 NQO1 NTNG1 ORAI3 OXLD1 PAPSS2 PBXIP1 PCDH10 PCLO PCTP PCYT2
PLAU PLEKHB1 PLEKHF1 PLEKHG4 POLD4 PPP2R2B PRDX1 PRSS35 PSMC1P1 PYROXD2 RAB26 RAB29 RAB4A RAP2B RECK RGS3 RHOB RP11-146B14.1 RP11-235P11.1 RP11-506K19.1 RPRM RPS3A RRAGA RRAS S100A2
S100A4 SAMD11 SAT1 SCD SCRN2 SERINC5 SGSH SHOX2 SLC16A3 SLC50A1 SLFN5 SMARCA2 SNAI2 SNHG33 SNX7 SPAAR SPACA6 SPSB2 SQSTM1 SREBF1 ST6GALNAC2 STOM SYNJ2 SYTL3 TCEAL9
TCP11L1 TGFB3 TIAM1 TKT TM4SF19-DYNLT2B TMEM107 TOR3A TP53I3 TPRG1L TRIM16L TSHZ1 TTC8 TUSC3 TXNL4B VEGFA VEGFC VIT VMAC VWA5B2 WIPI1 WNT3 YPEL2 ZCRB1 ZDHHC8BP ZSCAN31

Gene set: Wild Type Axl Astrocytes GSE106545 1
Study: GSE106545
